norfloxacin escherichia coli gpl1436 gse1730 chdir
Homo sapiens, Enrichr library Drug Perturbations from GEO 2014

Study: GSE1730
Set type: genes differentially expressed after treatment with a drug or compound
Resource: http://www.ncbi.nlm.nih.gov/geo/

Up-regulated or higher (1):
- IXR1

Down-regulated or lower (12):
- POSTN (periostin)
- SLR1971
- TIMM9 (translocase of inner mitochondrial membrane 9)
- ENOPH1 (enolase-phosphatase 1)
- CDK6 (cyclin dependent kinase 6)
- UBX2
- RASSF7 (Ras association domain family member 7)
- F13B (coagulation factor XIII B chain)
- TAB2 (TGF-beta activated kinase 1 (MAP3K7) binding protein 2)
- A930015D03RIK
- EIF4G2 (eukaryotic translation initiation factor 4 gamma 2)
- V1RD4
